AD-70-LA75_0.1uM
Homo sapiens, Harmonizome dataset NIBR DRUG-seq U2OS MoA Box Gene Expression Profiles

Dose=0.1uM, Thiotepa, DNA alkylating agent;Cytochrome P450 Oxidase Inhibitors targeting CYP2B6, CYP2A6 (Novartis, 5453)

Link: https://pubchem.ncbi.nlm.nih.gov/compound/5453
Set type: drug perturbation
Association: gene-drug perturbation associations by differential expression of gene following drug perturbation
Measurement: gene expression by RNA-seq

Increased expression (4):
- GNAS (GNAS complex locus)
- PTPMT1 (protein tyrosine phosphatase mitochondrial 1)
- SDR42E2 (short chain dehydrogenase/reductase family 42E, member 2)
- FHL2 (four and a half LIM domains 2)
